Set: FM-550
Species: Homo sapiens
Database: Harmonizome dataset LINCS L1000 CMAP Chemical Perturbation Consensus Signatures
Set type: small molecule perturbation
Association: gene-small molecule associations by differential expression of gene following small molecule perturbation
Measurement: gene expression by L1000 assay

Increased expression (6):
- SNAP25 (synaptosome associated protein 25)
- CDH3 (cadherin 3)
- TP63 (tumor protein p63)
- SLC35G2 (solute carrier family 35 member G2)
- CHEK2 (checkpoint kinase 2)
- MAP2K5 (mitogen-activated protein kinase kinase 5)

Decreased expression (5):
- CASP10 (caspase 10)
- MBD1 (methyl-CpG binding domain protein 1)
- SEMA3D (semaphorin 3D)
- PAK1 (p21 (RAC1) activated kinase 1)
- PODXL (podocalyxin like)
